A549 PATUPILONE 10UM 24H
Homo sapiens, Enrichr library Sciplex Drug Perturbation Signatures 2025

Set type: genes differentially expressed after treatment with a drug or compound
Resource: https://jaspar.elixir.no/

Up-regulated or higher (498):
CEP85L, AFG3L2, MDM2, GNPDA1, LONP1, HSPH1, CPEB4, SMAD3, SNF8, PTMS, RPL7, ZFHX3, FGFR1, KLHL29, UBR4, BOD1L1, STK17A, SGCD, TEAD1, EP400, CLTC, LRRC58, KMT2A, SYAP1, HSPA5,
MACF1, ZMIZ1, CEACAM6, IER3, REV3L, PTMA, EPB41L1, ECHS1, RORA, MIB1, RPL4, APBA2, MORC4, HP1BP3, CAV1, SEC23IP, RRM2B, VASP, PDLIM5, TRIO, CDPF1, TNFAIP8, CHD6, CD81, FAM222B,
SLC35D4, DNAJC7, WAC, EIF3A, CCT5, SRGAP1, FAM169A, KRT7, MRPL13, TRIM28, GRIN2B, NDUFAF6, MYOF, TPD52, INVS, RAB3GAP1, TAX1BP1, ARHGAP21, URI1, MAP4K4, IFT81, SLC41A2, TRIM24, KRT8, SLC38A6,
MAPKAP1, MPRIP, MRTFA, LOC112694756, ZNF106, TRMT61B, ACSL3, SLC12A6, CHORDC1, NDUFS1, MIER1, MTIF2, ZNF260, KIAA1671, SUZ12, CUEDC1, TMX1, MSN, CPNE4, AREG, ASCC3, KIF5B, MARK3, PLPP1, ZBTB11,
EIF2AK2, CD44, SPAG1, ETFA, USF2, TNFRSF21, SSH1, BBX, ERP44, DDX54, SMU1, ITSN2, ASAP1, GPR135, MTG2, SPATS2L, SMURF2, LDHB, PROCR, FAM107B, RAB2A, PBX1, SGCZ, ESRRA, WDR1,
ARFGEF2, GAN, EXOSC1, UBASH3B, LARP1, YIPF5, ZFR, UBAP1, NAP1L1, CDC25B, PPP3CA, WDR12, OGFOD1, LIN9, RAB35, WDR48, FNDC3A, CPEB2, MSI2, ALDH3A1, SF1, TAGLN2, ITM2C, FBXW4, SLC16A1,
UBE2E2, CHD1, ARMH1, SEC62, NLK, PRPF40A, MTHFD1L, ACTN1, KANSL3, CREBBP, PUM1, AEBP2, AGO3, TGIF1, KDM5A, UBN1, CXXC1, ZNF618, GSTO1, PSMD8, FBXW11, CCT7, UBR5, HSP90AA1, RPL32,
PKM, RNF103-CHMP3, GEMIN5, ARRB2, FRMD5, MAML3, HNRNPA1, BMERB1, NVL, MAP1B, GSTP1, HECW1, ZC3H3, BASP1, TAOK3, UBXN4, TARBP1, GCNT3, RPAP3, MCMBP, GAPDH, CAMK2D, NAA25, FOXO3, TPT1,
REPS1, SOCS5, PAPPA, DST, EXT1, MBD4, MYH9, ALDH3A2, UBE2H, EGLN1, RPL37A, PTPN14, DOCK10, CCNT1, AMBRA1, DDX6, NFAT5, SERP1, FKBP15, TSC22D1, CHURC1, NRG4, ADGRA3, SLTM, ZFAND5,
ATXN7L1, OGDH, GDF15, CCND1, TRIML2, PHLDB2, CHST11, STK32B, PEBP1, WNK1, TPM3, DTNB, RFX7, NPC1, AKAP12, GPRC5A, ATP2C1, PELI2, EIF4G2, PRP4K, DENND2B, TCP11L1, ZMYND8, WNT7B, MAP3K21,
ZNF638, FBN2, RPS15A, RAB40C, EZR, SERGEF, MYO1E, STX3, BAG1, APRT, PARP1, BCAS1, EEF1D, TNS3, PRAG1, STK38, ANXA5, EIF5, SOCS6, KITLG, BCLAF1, BNC2, SLX4IP, TKT, COBL,
IFT88, TUFM, BTN3A3, MALT1, KRT18, ERC1, NUP214, PHF21A, ANXA1, SETD2, EPAS1, RNF34, RERE, LMNA, TUBB, SCARB1, ANKRD28, HUWE1, ENO1, ATAD1, GCLM, HNRNPA2B1, SNX19, ARL4C, MAN1A2,
CEACAM5, STAT3, TANC2, AP2B1, MBNL2, RPS15, TCF7L2, GMDS, RPL19, ACTN4, ABTB2, OSBPL1A, RBMS2, TPRA1, CCDC88A, MARCKS, TNPO3, S100A11, HSPA8, ZNF217, CUL3, TMPRSS4, HNRNPUL1, SWAP70, RPL23A,
ADAM10, PLK2, CTSL, KPNA6, ZNF75A, PSMA4, ATP5F1B, USP40, UBB, GOPC, PIBF1, RIN2, EP300, RAB11FIP1, VDAC3, ANKIB1, RPL27A, PLBD2, USP49, LIMCH1, TES, RPL8, GNAQ, TNFAIP2, ANXA2,
ACBD6, RPS23, SLC35F3, EPB41L4A, ACADVL, RPLP2, ALDH1A1, RBPMS, HADHA, LRRC59, SPTBN1, TASOR2, KHDRBS1, MAP3K1, H3-3B, ENSA, DNM1L, PLEKHG3, CCDC80, NPAS2, RNASEH1, KCNQ3, KDM4B, NCOR1, RPLP0,
RPS27L, TRAP1, CDYL, AKR1C2, NMT1, VIM, YWHAG, ASPH, NDUFS6, SYNE1, SRGAP2, KRT81, EREG, NEDD4, MGA, FLNB, DRAP1, USP34, RBBP7, ARPC4-TTLL3, OGA, DNAJC2, TNFAIP1, SDK2, TXNRD1,
JAK1, SNRPD2, MPG, ETF1, DHX15, TGFB2, CCT3, PDSS2, PLEKHA8, RPL26, SVIL, RPS6, MZT2B, DDX55, S100A4, RTN4, FARP1, VPS13C, HNRNPC, GOLGA4, CDK6, RPL31, HSP90AB1, PPIG, ZNF124,
SOX4, USP22, USP24, AAK1, PTPRJ, POTEF, TNFRSF1A, DDX5, ACLY, OAZ1, CSGALNACT1, CACUL1, DENND5B, UBTF, VIRMA, FTL, RPS12, SPAG9, LRMDA, CPNE3, KRT19, PES1, HDGF, PALLD, ROCK2,
S100A6, PCYT1A, PLEKHB2, XRCC6, OLA1, IL18, ACTG1, ABL2, PNISR, DCBLD2, ECPAS, CAVIN1, GCNT2, CMIP, S100A10, MICAL3, TUBB4B, TAF13, SQSTM1, CRIM1, OPN3, CCDC97, FAM120A, SH3RF1, NFE2L2,
MYRF, PFN1, NIPA1, COPA, RPL10A, DSTN, TM4SF1, ARHGDIA, RCOR1, MRPS18B, B3GALNT2, SPATA6L, NRP2, SEC31A, EYA4, DIAPH2, NAE1, FLNA, UBE2G1, PTP4A1, ABLIM1, CPNE8, PHACTR2

Down-regulated or lower (499):
ABCC2, ABCC3, ABCC4, ACACA, ACIN1, ACTR3, ADCY8, ADGRG6, AGAP1, AGFG1, AGR2, AKAP10, AKAP9, AKR1B10, ANK3, ANKFY1, ANKRD17, ANKRD27, ANXA4, AP3B1, APP, ARFGEF1, ARHGAP11B, ARHGAP26, ARHGAP29,
ARHGEF2, ARHGEF28, ARHGEF3, ASH1L, ASPM, ATAD2, ATP11C, ATP1A4, ATP1B1, ATP9A, ATXN3, AUTS2, AVEN, BABAM2, BAIAP2L1, BCAS3, BCL2L13, BIRC6, BLTP2, BLVRB, BRAF, BRCA1, BRD4, BRI3BP, BRIP1,
BSG, BTAF1, BTRC, C2CD5, C5, CA12, CACNA1D, CACNA2D1, CALR, CALU, CAMK1D, CBFB, CDC27, CDC42BPB, CDC42EP4, CDK5RAP2, CDKAL1, CDR2, CELF1, CENPF, CENPP, CEP112, CEP152, CEP350, CEP89,
CERS6, CFH, CHD3, CHD8, CHEK1, CHRNA5, CLASP1, CLDN2, CLIP2, CLU, CMSS1, CNKSR3, CNOT4, CNTN1, CNTNAP3, CNTNAP3B, COA1, CP, CPLX2, CPT1A, CRTC3, CSNK2A2, CSTPP1, CTCF, CTDSPL,
CUX1, CXADR, CYBA, DAND5, DAPK1, DBF4B, DCAKD, DCDC2, DCP1A, DDX46, DENND1B, DHDDS, DIAPH3, DLG5, DNA2, DNAJC1, DNAJC22, DNM1, DNMT1, DOCK1, DPP8, DSG2, DYM, DYNC1LI1, EBF1,
ECE1, ECI1, ECT2, EDN1, EHBP1, EIF2B3, EIF4A1, EIF4G3, ELF2, ELF3, ELMO1, EML4, EPHX1, EPS8, ERBIN, ERC2, ERI3, ERN1, EVA1C, EXOC4, EXT2, EZH2, FADS2, FAF1, FAF2,
FAM168A, FAM193A, FAM234A, FANCA, FANCI, FBXL17, FBXO17, FCGBP, FDPS, FGG, FILIP1, FKBP4, FKBP5, FNBP4, FOCAD, FOXK1, FOXP1, FRYL, FTO, GALNT10, GBE1, GCFC2, GFM1, GGNBP2, GLB1,
GLYR1, GNB5, GOLGB1, GPATCH8, GPCPD1, GPHN, GPX2, GRAMD1A, GSR, HACD3, HDLBP, HECTD1, HECTD4, HIF1A, HIP1, HJURP, HNRNPR, HSP90B1, HSPB1, HSPBP1, IGFBP4, IKBIP, IMMP2L, INF2, INTS8,
IQGAP2, ITGA3, ITGB1, JARID2, JMJD1C, KANK1, KANSL1, KDELR1, KDM2A, KDM3B, KIF11, KIF13A, KIF14, KIF18B, KIF23, KLF13, KLHL18, KMT2E, KMT5B, KNTC1, KYNU, LANCL1, LGALS12, LIMS1, LMAN2,
LMBR1, LNPEP, LPGAT1, LPP, LRP10, LRP1B, LRP6, LRP8, LSM14A, MACROD2, MAP3K14, MAP3K2, MAP4, MASTL, MBTD1, MCM10, MCM4, MCM8, MCU, MECP2, MEIS3, MELK, MGST1, MGST3, MIA2,
MIS18BP1, MKI67, MKLN1, MLEC, MPZL1, MSRA, MTFMT, MTUS1, MUC5AC, MUC5B, MUSK, MYADM, MYCBP2, MYO10, MYO19, MYO5C, MYO9A, NCAPD2, NCAPG2, NCOA2, NCOA6, NDUFA2, NEIL3, NEMF, NFIA,
NOSTRIN, NOTCH3, NPEPPS, NPLOC4, NR2C2, NRDC, NRG1, NSD2, NSRP1, NT5C3A, NUCB2, NUCKS1, NUMB, NUP107, P3H4, PAAF1, PACSIN2, PAFAH1B1, PAN3, PARD3B, PARN, PARP4, PATJ, PAWR, PBX3,
PCDH9, PCDHB16, PCED1B, PCSK5, PDE10A, PDE1C, PDE3A, PDE4B, PDE4D, PDE7A, PDE8A, PDIA3, PDIA4, PDS5A, PGAP1, PHGDH, PHLPP1, PI4KA, PIAS1, PIKFYVE, PKN2, PLCB1, PLD3, PLD5, PLEKHA6,
PLEKHA7, PLEKHH2, PM20D1, PMEPA1, POLA1, POLE, POLR2L, PON2, PPP1R21, PPP1R9A, PPP2CB, PRKCA, PRKCE, PRKCSH, PRKD2, PRKDC, PRR12, PRRC2C, PSD3, PSME4, PTBP2, PTCD3, PTGES2, PTGR1, PTPN12,
PTPN4, PTPRF, PTPRK, QSER1, R3HDM1, R3HDM2, RABGAP1L, RAD51B, RAP1B, RAPH1, RASA2, RASSF3, RBFOX3, RBL1, RBM41, RBMX, RC3H1, RECQL, RFX2, RHBDD2, RHPN2, RICTOR, RNF19A, RNF213, RPH3AL,
RPN1, RPN2, RPRD2, RPS6KB1, RPS7, RPTOR, RTN3, RUFY1, SCD, SDCCAG8, SEC11A, SEMA3A, SEMA3C, SERINC3, SERINC5, SESTD1, SETD5, SFXN5, SGO2, SH2D4A, SH3D19, SHTN1, SIK2, SIK3, SIN3A,
SIPA1L3, SLC12A2, SLC16A3, SLC1A5, SLC23A1, SLC25A13, SLC38A1, SLC38A9, SLC7A11, SLC7A5, SLF2, SMARCC1, SMC4, SMYD3, SNAP25, SNRNP200, SNX4, SOS1, SPATA7, SPATS2, SPIDR, SRBD1, SRPK1, SRSF4, SRSF7,
SSH2, ST6GAL2, STRN3, SUCLG2, SUPT6H, SYNJ2, SYT1, TAF1, TAF15, TAOK1, TBC1D5, TBC1D8, TCF12, TFCP2, TFDP2, TFPI, TGFBR2, TGOLN2, THADA, THSD4, THSD7A, TLE1, TLN1, TLN2, TM9SF3,
TMEM117, TMEM184B, TMEM245, TMEM59, TMOD3, TNRC18, TOP2A, TOP6BL, TP63, TPD52L1, TPM4, TRAPPC9, TRIM37, TRIOBP, TRIP12, TTC28, TUBGCP2, UBA2, UBAP2, UBE2D2, UBE2I, UBL4A, UGDH, UGGT1, USP32,
USPL1, VCAN, VKORC1L1, VMP1, VPS8, VTI1A, VWA8, WDFY3, WDHD1, WDPCP, WDR35, WTAP, WWOX, WWTR1, ZFAND6, ZMYM2, ZNF146, ZNF280D, ZNF346, ZNF367, ZNF609, ZNF644, ZNRF3, ZZEF1
